# CPC003 VCAP 24H-malonoben-10.0

Organism: Homo sapiens
Source: Enrichr library LINCS L1000 Chem Pert
Set type: genes differentially expressed after treatment with a drug or compound
Resource: https://clue.io/

Up-regulated or higher (130):
- AASS (aminoadipate-semialdehyde synthase)
- ADCY2 (adenylate cyclase 2)
- ADH1B (alcohol dehydrogenase 1B (class I), beta polypeptide)
- ADH5 (alcohol dehydrogenase 5 (class III), chi polypeptide)
- AKAP13 (A-kinase anchoring protein 13)
- ALDH3A2 (aldehyde dehydrogenase 3 family member A2)
- ALDH7A1 (aldehyde dehydrogenase 7 family member A1)
- ALG12 (ALG12 alpha-1,6-mannosyltransferase)
- ALG8 (ALG8 alpha-1,3-glucosyltransferase)
- ANKRD12 (ankyrin repeat domain 12)
- ANP32A (acidic nuclear phosphoprotein 32 family member A)
- AP3S2 (adaptor related protein complex 3 subunit sigma 2)
- APEH (acylaminoacyl-peptide hydrolase)
- APOE (apolipoprotein E)
- ARHGAP12 (Rho GTPase activating protein 12)
- ARHGAP35 (Rho GTPase activating protein 35)
- ARHGEF18 (Rho/Rac guanine nucleotide exchange factor 18)
- ARTN (artemin)
- ASCL1 (achaete-scute family bHLH transcription factor 1)
- ASIC2 (acid sensing ion channel subunit 2)
- ASMT (acetylserotonin O-methyltransferase)
- ATP5ME (ATP synthase membrane subunit e)
- ATP6V0E1 (ATPase H+ transporting V0 subunit e1)
- ATRX (ATRX chromatin remodeler)
- BMP3 (bone morphogenetic protein 3)
- BNC2 (basonuclin zinc finger protein 2)
- BTF3P11 (basic transcription factor 3 pseudogene 11)
- C2CD2L (C2CD2 like)
- C2CD5 (C2 calcium dependent domain containing 5)
- C5 (complement C5)
- CAPN10 (calpain 10)
- CBLL1 (Cbl proto-oncogene like 1)
- CCKAR (cholecystokinin A receptor)
- CCL25 (C-C motif chemokine ligand 25)
- CD81 (CD81 molecule)
- CDHR1 (cadherin related family member 1)
- CDK1 (cyclin dependent kinase 1)
- CDKN2D (cyclin dependent kinase inhibitor 2D)
- CELSR3 (cadherin EGF LAG seven-pass G-type receptor 3)
- CEP76 (centrosomal protein 76)
- CLBA1 (clathrin binding box of aftiphilin containing 1)
- CLN3 (CLN3 lysosomal/endosomal transmembrane protein, battenin)
- COCH (cochlin)
- COL8A2 (collagen type VIII alpha 2 chain)
- COLGALT2 (collagen beta(1-O)galactosyltransferase 2)
- CORO2B (coronin 2B)
- COX7C (cytochrome c oxidase subunit 7C)
- CPA1 (carboxypeptidase A1)
- CPA2 (carboxypeptidase A2)
- CPA4 (carboxypeptidase A4)
- CPD (carboxypeptidase D)
- CRBN (cereblon)
- CREB1 (cAMP responsive element binding protein 1)
- CYP2W1 (cytochrome P450 family 2 subfamily W member 1)
- CYP4B1 (cytochrome P450 family 4 subfamily B member 1)
- DCAF10 (DDB1 and CUL4 associated factor 10)
- DNAH9 (dynein axonemal heavy chain 9)
- DPF2 (double PHD fingers 2)
- DPYSL4 (dihydropyrimidinase like 4)
- DRD2 (dopamine receptor D2)
- DSE (dermatan sulfate epimerase)
- DYNC2LI1 (dynein cytoplasmic 2 light intermediate chain 1)
- ELP3 (elongator acetyltransferase complex subunit 3)
- EMX1 (empty spiracles homeobox 1)
- EP300 (EP300 lysine acetyltransferase)
- EPN2 (epsin 2)
- ERAP1 (endoplasmic reticulum aminopeptidase 1)
- ERGIC3 (ERGIC and golgi 3)
- ERLIN1 (ER lipid raft associated 1)
- EZH1 (enhancer of zeste 1 polycomb repressive complex 2 subunit)
- FBXL12 (F-box and leucine rich repeat protein 12)
- FBXO11 (F-box protein 11)
- FBXO9 (F-box protein 9)
- FERRY3 (FERRY endosomal RAB5 effector complex subunit 3)
- FOXC2 (forkhead box C2)
- FOXRED2 (FAD dependent oxidoreductase domain containing 2)
- GAA (alpha glucosidase)
- GNG5 (G protein subunit gamma 5)
- GPR22 (G protein-coupled receptor 22)
- GRID2 (glutamate ionotropic receptor delta type subunit 2)
- GRM4 (glutamate metabotropic receptor 4)
- GTSE1 (G2 and S-phase expressed 1)
- HEMK1 (HemK methyltransferase 1, mitochondrial release factors N(5)-glutamine)
- HIGD1B (HIG1 hypoxia inducible domain family member 1B)
- HOXB8 (homeobox B8)
- HRC (histidine rich calcium binding protein)
- HSD17B11 (hydroxysteroid 17-beta dehydrogenase 11)
- HSF1 (heat shock transcription factor 1)
- ICE1 (interactor of little elongation complex ELL subunit 1)
- JUN (Jun proto-oncogene, AP-1 transcription factor subunit)
- KDM4A (lysine demethylase 4A)
- KRT31 (keratin 31)
- LMO4 (LIM domain only 4)
- MAPKBP1 (mitogen-activated protein kinase binding protein 1)
- MNAT1 (MNAT1 component of CDK activating kinase)
- MRM1 (mitochondrial rRNA methyltransferase 1)
- MUC1 (mucin 1, cell surface associated)
- MVB12B (multivesicular body subunit 12B)
- NAV2 (neuron navigator 2)
- NPR2 (natriuretic peptide receptor 2)
- NRF1 (nuclear respiratory factor 1)
- PAF1 (PAF1 component of Paf1/RNA polymerase II complex)
- PATJ (PATJ crumbs cell polarity complex component)
- PAX4 (paired box 4)
- PCDH1 (protocadherin 1)
- PKP3 (plakophilin 3)
- PLCE1 (phospholipase C epsilon 1)
- POLD4 (DNA polymerase delta 4, accessory subunit)
- POU3F2 (POU class 3 homeobox 2)
- PPARG (peroxisome proliferator activated receptor gamma)
- PPP1R17 (protein phosphatase 1 regulatory subunit 17)
- PRKAG2 (protein kinase AMP-activated non-catalytic subunit gamma 2)
- PTK2B (protein tyrosine kinase 2 beta)
- PXMP2 (peroxisomal membrane protein 2)
- RBM15B (RNA binding motif protein 15B)
- RRP8 (ribosomal RNA processing 8)
- SIGLEC8 (sialic acid binding Ig like lectin 8)
- SLC19A4P (solute carrier family 19 member 4, pseudogene)
- SLC27A3 (solute carrier family 27 member 3)
- SPICE1 (spindle and centriole associated protein 1)
- STIMATE (STIM activating enhancer)
- STXBP2 (syntaxin binding protein 2)
- TCF20 (transcription factor 20)
- TMEM97 (transmembrane protein 97)
- TRIM13 (tripartite motif containing 13)
- UNC93B1 (unc-93B1 regulator of TLR signaling)
- ZNF395 (zinc finger protein 395)
- ZNF821 (zinc finger protein 821)
- ZNF83 (zinc finger protein 83)
- ZNF862 (zinc finger protein 862)

Down-regulated or lower (136):
- ABCE1 (ATP binding cassette subfamily E member 1)
- ACTB (actin beta)
- ADAM5 (ADAM metallopeptidase domain 5 (pseudogene))
- ADCY1 (adenylate cyclase 1)
- ADGRE3 (adhesion G protein-coupled receptor E3)
- ADRB2 (adrenoceptor beta 2)
- AKR1C1 (aldo-keto reductase family 1 member C1)
- ALOX12 (arachidonate 12-lipoxygenase, 12S type)
- ALOX12B (arachidonate 12-lipoxygenase, 12R type)
- AMD1 (adenosylmethionine decarboxylase 1)
- AMH (anti-Mullerian hormone)
- ANKRD12 (ankyrin repeat domain 12)
- ANO10 (anoctamin 10)
- APAF1 (apoptotic peptidase activating factor 1)
- API5 (apoptosis inhibitor 5)
- APOA1 (apolipoprotein A1)
- ARAP3 (ArfGAP with RhoGAP domain, ankyrin repeat and PH domain 3)
- ARHGAP26 (Rho GTPase activating protein 26)
- ARHGEF40 (Rho guanine nucleotide exchange factor 40)
- ARL1 (ARF like GTPase 1)
- ASB1 (ankyrin repeat and SOCS box containing 1)
- ASNS (asparagine synthetase (glutamine-hydrolyzing))
- ATP2C1 (ATPase secretory pathway Ca2+ transporting 1)
- ATP5MJ (ATP synthase membrane subunit j)
- ATP9A (ATPase phospholipid transporting 9A)
- BACH1 (BTB domain and CNC homolog 1)
- BCL6 (BCL6 transcription repressor)
- BCLAF1 (BCL2 associated transcription factor 1)
- C2CD2 (C2 calcium dependent domain containing 2)
- CACNB1 (calcium voltage-gated channel auxiliary subunit beta 1)
- CADM4 (cell adhesion molecule 4)
- CALR (calreticulin)
- CAPRIN2 (caprin family member 2)
- CCDC144A (coiled-coil domain containing 144A)
- CCND3 (cyclin D3)
- CD47 (CD47 molecule)
- CDC16 (cell division cycle 16)
- CDH18 (cadherin 18)
- CDKL5 (cyclin dependent kinase like 5)
- CES3 (carboxylesterase 3)
- CHMP2B (charged multivesicular body protein 2B)
- CLDN9 (claudin 9)
- CLINT1 (clathrin interactor 1)
- CLTA (clathrin light chain A)
- CLTCL1 (clathrin heavy chain like 1)
- CNOT4 (CCR4-NOT transcription complex subunit 4)
- COL4A6 (collagen type IV alpha 6 chain)
- COL5A1 (collagen type V alpha 1 chain)
- CRYBB1 (crystallin beta B1)
- CTSE (cathepsin E)
- CYP2C9 (cytochrome P450 family 2 subfamily C member 9)
- CYP2D6 (cytochrome P450 family 2 subfamily D member 6 (gene/pseudogene))
- DBN1 (drebrin 1)
- DCAKD (dephospho-CoA kinase domain containing)
- DDOST (dolichyl-diphosphooligosaccharide--protein glycosyltransferase non-catalytic subunit)
- DDX5 (DEAD-box helicase 5)
- DEGS1 (delta 4-desaturase, sphingolipid 1)
- DNAJC9 (DnaJ heat shock protein family (Hsp40) member C9)
- DOCK9 (dedicator of cytokinesis 9)
- DUSP3 (dual specificity phosphatase 3)
- EED (embryonic ectoderm development)
- EFCAB14 (EF-hand calcium binding domain 14)
- EFHD2 (EF-hand domain family member D2)
- EGFR (epidermal growth factor receptor)
- ELMO1 (engulfment and cell motility 1)
- ESRRA (estrogen related receptor alpha)
- EVA1B (eva-1 homolog B)
- EXTL1 (exostosin like glycosyltransferase 1)
- FAM215A (family with sequence similarity 215 member A)
- FBXW4P1 (F-box and WD repeat domain containing 4 pseudogene 1)
- FERMT2 (FERM domain containing kindlin 2)
- FGFR2 (fibroblast growth factor receptor 2)
- FLJ11292
- FOLH1 (folate hydrolase 1)
- FRAT1 (FRAT regulator of Wnt signaling pathway 1)
- FRAT2 (FRAT regulator of Wnt signaling pathway 2)
- FXYD3 (FXYD domain containing ion transport regulator 3)
- FXYD7 (FXYD domain containing ion transport regulator 7)
- GABRG2 (gamma-aminobutyric acid type A receptor subunit gamma2)
- GAPDH (glyceraldehyde-3-phosphate dehydrogenase)
- GDF2 (growth differentiation factor 2)
- GFI1B (growth factor independent 1B transcriptional repressor)
- GK (glycerol kinase)
- GMIP (GEM interacting protein)
- GMNN (geminin DNA replication inhibitor)
- GNA11 (G protein subunit alpha 11)
- GNAS (GNAS complex locus)
- GPM6A (glycoprotein M6A)
- GPX7 (glutathione peroxidase 7)
- GTF2A1 (general transcription factor IIA subunit 1)
- GUCY1A2 (guanylate cyclase 1 soluble subunit alpha 2)
- H2AC8 (H2A clustered histone 8)
- H2BC9 (H2B clustered histone 9)
- HLF (HLF transcription factor, PAR bZIP family member)
- HLTF (helicase like transcription factor)
- HMBS (hydroxymethylbilane synthase)
- HNRNPL (heterogeneous nuclear ribonucleoprotein L)
- HROB (homologous recombination factor with OB-fold)
- HS6ST1 (heparan sulfate 6-O-sulfotransferase 1)
- HTR5A (5-hydroxytryptamine receptor 5A)
- IKBKE (inhibitor of nuclear factor kappa B kinase subunit epsilon)
- IL1B (interleukin 1 beta)
- JMJD6 (jumonji domain containing 6, arginine demethylase and lysine hydroxylase)
- KIFBP (kinesin family binding protein)
- LAGE3 (L antigen family member 3)
- MACF1 (microtubule actin crosslinking factor 1)
- MAPK9 (mitogen-activated protein kinase 9)
- MSH6 (mutS homolog 6)
- NALF2 (NALCN channel auxiliary factor 2)
- NIBAN1 (niban apoptosis regulator 1)
- NOLC1 (nucleolar and coiled-body phosphoprotein 1)
- NT5DC2 (5'-nucleotidase domain containing 2)
- OXCT1 (3-oxoacid CoA-transferase 1)
- P4HA2 (prolyl 4-hydroxylase subunit alpha 2)
- PCM1 (pericentriolar material 1)
- PIP4K2B (phosphatidylinositol-5-phosphate 4-kinase type 2 beta)
- PLS1 (plastin 1)
- PPP1R13B (protein phosphatase 1 regulatory subunit 13B)
- PSMB10 (proteasome 20S subunit beta 10)
- PSME2 (proteasome activator subunit 2)
- PSMG1 (proteasome assembly chaperone 1)
- PTPRC (protein tyrosine phosphatase receptor type C)
- RPN1 (ribophorin I)
- SACK1E (scaffolding CK1 anchoring protein E)
- STAT5B (signal transducer and activator of transcription 5B)
- TARBP1 (tRNA guanosine 2 -O-methyltransferase TARBP1)
- TBP (TATA-box binding protein)
- TGFBR2 (transforming growth factor beta receptor 2)
- TIMM17B (translocase of inner mitochondrial membrane 17B)
- TRAM2 (translocation associated membrane protein 2)
- YRDC (yrdC N6-threonylcarbamoyltransferase domain containing)
- ZC2HC1C (zinc finger C2HC-type containing 1C)
- ZSCAN12 (zinc finger and SCAN domain containing 12)
- ZSCAN16 (zinc finger and SCAN domain containing 16)
- ZZEF1 (zinc finger ZZ-type and EF-hand domain containing 1)
- ZZZ3 (zinc finger ZZ-type containing 3)
